# Screen Isoginkgetin Blocks Elongation GSE86857 18

Organism: Homo sapiens
Source: Enrichr library RNAseq Automatic GEO Signatures Human
Set type: genes differentially expressed between conditions of a GEO RNA-seq study

Up-regulated or higher (250):
PPP1CB TPM4 PTMA TMOD3 STT3B MET LDHA BTF3 TMSB4X CAV1 FTL L1CAM RAI14 CUL3 HSPD1 SUB1 CALM1 ENAH CAST FBLN1 YWHAE CSRP1 LRRC58 PLOD2 SLC6A6
MYO10 MAN1A2 FN1 ST13 EPRS1 HMGB1 P4HB ANXA5 MORF4L2 FAT1 ARL6IP1 CSNK1A1 WDR1 YWHAG TPM1 CLTA ITGAV PRDX1 CCNA2 FSTL1 GOLPH3 VDAC1 CANX LAMB1 TARS1
HSP90AA1 FLNA KIF5B TMEM167A BOD1L1 BASP1 ARHGAP11A GDI2 SMARCA5 ZFHX3 TMSB10 THRAP3 ALCAM SMC2 TMTC1 ASPM ACTN1 RDX CSDE1 NUCKS1 KIF20A UQCRH B4GALT1 ENO1 RPS24
TPM2 PTP4A2 SCARA3 PABPC1 BAZ1B DSG2 RPL26 MYH10 STMN1 DNAJC21 CCPG1 TCP1 GOLGA4 KPNA6 CCT5 MYL6 XRCC5 OSBPL8 XRCC6 DST CTNNA1 ZBTB38 LMAN1 YWHAZ SEPTIN2
TUBB NSA2 TGFBI ITGB1 IQGAP1 CALR KTN1 ARF1 NPM1 RHOA ETF1 APC CALD1 DSTN ATP5F1B ACTR3 FBN1 MTDH PAPOLA TIMP2 HDLBP DNAJA1 PPIA SERBP1 ERBIN
NACA TAX1BP1 OLFML2A HSP90AB1 TJP1 RTN4 SRP72 TPI1 TXN APP ICE1 YWHAB VIM H1-2 LRRC59 GNG12 UACA CAP1 CDC42BPA CLTC CENPF ATP1A1 COL4A2 PAFAH1B1 MTRNR2L11
RPL11 WNK1 IL6ST TLN1 EIF5A SURF4 OTULIN TPM3 VCP CAPZA1 PGAM1 PDIA3 THBS1 ZC3H15 RPS27A BTBD9 LDHB MYL12B AKAP9 ARHGAP5 PALLD CNBP HSP90B1 KRT17 PTGFRN
CFL1 TM9SF3 MTPN COL5A1 GNB1 EZR TKT MSN UBC RPL7 YBX1 NRAS CLIC4 GALNT1 PPP2CA ARPP19 SPTBN1 NUCLEOLIN PPIB CD59 S100A6 TXNDC5 NDUFS5 YME1L1 CALM2
HLA-C EIF4H RPS6 PLS3 TUBA1B EIF4G2 DNAJC3 RPL6 UBB GLIPR1 SEMA3C SCAF11 CD44 AHNAK2 NIPBL EEF1G ACTG1 IDI1 SF3B1 PXDN MTRNR2L12 TAGLN2 RPL34 KDELR2 BCLAF1
YWHAQ ACTB SEPTIN7 MCAM AP2B1 ANXA1 CAPRIN1 STOM CKAP2 CENPE HSPA4 ACLY KIF20B CDKN2A ACTN4 RALBP1 CUL4B EEF1A1 AKAP12 HLA-B GAPDH MYH9 FTH1 FKBP4 MYL12A

Down-regulated or lower (250):
MAP1LC3B, VEGFA, EIF4A2, CTTN, CDC20, H2BC5, H2BC8, RPL23A, MRPS25, SGK1, CLK3, POLA2, CPA4, DUS1L, SUPT7L, ID1, CELSR2, AHSA2P, SCYL3, GNL3, RMND5B, RABGGTB, RP11-423H2.1, TMEM138, C2CD3,
TMEM107, RPS20, ZNF740, RFC4, H2BC26, H4C14, FSD2, SEMA3B, ZNF638, H2AC13, CFAP54, H2AC18, GLRX5, AOPEP, SCAMP4, MTND1P23, LOC102724594, MMS19, ZNG1E, SLC27A2, RPL7A, PRPF38B, UBE2G2, CHD7, ARRDC1,
RPL13A, RUSC1, KIAA0753, DYNC2I2, PTCD3, SHF, RFX5, RPL3, MT-ND3, TPT1, RPS2, GRAMD1B, RPL21, PPRC1, RBMX, MT-ND6, RPL17, SHISA9, H3C14, HINT3, DBP, NPEPL1, MYPN, USP8, SLC7A2,
RFC5, TRMT5, AFG3L1P, RP11-47I22.4, RIMKLB, MID1IP1, H3C10, RPL27A, HSPA8, KLF15, TSPAN14, ADAMTS1, ABCC2, SUPT5H, URB1, SSBP2, TGIF1, KLHL21, ZNF432, RPSA, NCALD, CTC1, MICA, TFAP2A, POLR2J3,
LRRK1, NOP53, TRIM41, GPRC5A, CSAD, TMEM214, MYO19, H3C8, TNPO2, FLNB, EZH2, LRRC37A4P, SIAE, KDM6A, RPS3A, ODF2L, PDCD11, CDT1, SNX5, H4C2, PTCH2, PLEKHJ1, ASPSCR1, VMP1, SRSF5,
WDR6, ANGEL1, SEC23B, SLC25A24, TAPBP, C19orf48P, F3, ZBTB25, TYSND1, IER2, RPL22L1, PRCP, EIF4A1, COX7C, CAD, DPH7, RPLP2, WDPCP, PIK3C2B, PRMT7, TTC19, SNHG32, MOCOS, CCNL1, PCNX3,
INTS6, SUZ12P1, BAG6, DGCR8, SLC44A2, LAMA1, DNAJB12, MOGS, GRAMD4P3, RPL23, SNHG33, ZNF333, AKAP13, TSPAN8, RP11-488L18.4, PCSK6, CIZ1, TAF1D, H2BC4, RACK1, MFSD12, EML2, SLC7A6, CTPS1, WASHC2C,
ID3, CSKMT, CDC5L, ADCY9, NSMF, SMG1P1, ZNF507, HERC2P3, H4C16, H3C15, BRF1, MT-ND5, RPS8, SMAD6, ARID3A, PHB2, FASTKD4, ZNF397, RPL18A, TM4SF1, NFKBIA, TRAF4, RPL32, H2AC6, AC010970.2,
DKC1, H4C9, RANBP1, HNRNPH3, TICRR, LRRC75A, POLR2H, RPS11, H4C8, RPL4, DAG1, PFAS, PCID2, TTI2, MST1R, RPS13, NOP56, RPL10, PRSS12, RP1-34B20.21, RPL5, DDX31, AUP1, WDR73, H2AC11,
DDX39B, SMUG1, TMC5, C15orf40, MOV10, SLC35E3, SPPL2B, NPC1, SLC12A3, RASEF, NAV3, H4C5, H2BC15, POLH, TMEM41B, RPL13, CBS, ADPGK, C4BPB, MARS1, MYBBP1A, RPS18, NKTR, TMEM120B, H2AC8

Study: GSE86857
